Organism: Homo sapiens
Source: Harmonizome dataset LINCS L1000 CMAP CRISPR Knockout Consensus Signatures
Set type: gene perturbation
Association: gene-gene associations by differential expression of gene A following perturbation of gene B
Measurement: gene expression by L1000 assay

Increased expression (249):
CXCL8, S100A7, HSPB1, CEMIP, ATF3, GPRC5A, S100A9, ADM, TNFAIP3, IFI27, PI3, HSPA1A, RNF167, RGCC, IKBKE, HSPA2, CXCL1, MMP12, CXCL2, AREG, KLK10, BAMBI, SPRR3, TRIM29, TUBB2A,
RELB, FABP5, PDZK1IP1, ALOX5AP, SMC1A, S100A8, COG7, ISG20, HSD11B2, MYO1C, MAL, LYN, MARCKS, CLTB, PDE4B, ID3, IFIT3, ROBO1, KRT15, XIC, ANXA1, KLK6, LCN2, CHAC1, ABLIM1,
ETHE1, IFIT1, CNTN1, TARBP1, RCAN1, PMAIP1, INHBA, KRT23, CD74, FXYD5, DEFB1, CRK, SPRR2B, OXA1L, SLC2A3, CDKN1A, HSPH1, SLC12A2, ISG15, PLAUR, IFITM1, KLF7, BBOX1, RBM34, CAMK2N1,
HLA-DRB1, TMEM45A, CRABP2, IL1B, CCN2, SERPINB2, ACAA2, JUNB, FCGBP, CLDN8, STXBP2, LBH, LAMC2, PLIN3, SLC6A14, SPRR1A, CNN2, TUBB2B, SLPI, IL2RG, UQCRH, LAMP3, NEBL, MMD, BTG3,
HSPA6, EGR1, GPR137B, GNAS, SLC5A6, MYO1B, ZYX, IFIH1, KRT81, HSPD1, CXCL5, EEIG1, HSP90AA1, DNAJB9, MT1X, ZNF395, SPRR1B, SERPINB5, CAST, NTRK2, NR4A3, ADD3, SERPINB1, GYPC, PADI2,
CD59, DSG3, EIF2S3, MAFF, CRABP1, CXCL3, S100P, ANXA3, PIK3IP1, GABRP, RTCA, PODXL, FGFBP1, TNFSF10, ATF6, CDH3, UQCRC2, TOX, RSL1D1, LRRN3, LITAF, SERPINA1, GALNT6, KLF6, GRAMD2B,
NEDD9, PIGP, DPEP1, LETMD1, DAAM1, P4HA2, GRB7, SAT1, COL9A3, CIAO3, CLDN7, MT2A, ARPC3, ARMCX3, CHI3L2, CARMIL1, DNAJC6, BCL2A1, HBEGF, ATP10B, CCNB1IP1, DEFB4A, COX6B1, IFITM3, CX3CL1,
GNA13, GADD45B, COX4I1, LTF, PPBP, DDIT3, KRT6B, ITGB4, CST7, PEBP1, KRT6A, IGBP1, OPHN1, SGPP1, AKIRIN1, SP100, KRT5, OAS1, POLDIP2, LXN, ATP6V0E1, ATP6V1H, NFIL3, ICAM1, ELL2,
PRKCQ, PHLDA1, MCL1, TPM4, WIPI1, ERP44, ARHGDIB, CD58, IER3, EIF3M, COX5B, OASL, PIGR, PLEKHA1, SLC4A1, CA12, PABPC3, KLF4, ZFAND1, HEY1, KLHL24, EIF4EBP1, LZTS3, LRRFIP1, EMP1,
ZNF91, AK4, OAS2, MVP, OXTR, ASS1, TCN1, LAPTM5, FGF1, NPHS2, RHOB, GARRE1, IRF6, TYRP1, TREM1, ZNF652, ZMAT3, RIPK2, ALCAM, SH3GLB1, LMCD1, RFTN1, OGFOD1, ADPRM

Decreased expression (249):
DNAJA3, EIF1AY, KDM5D, LDOC1, ESR1, TMSB15A, ARHGAP29, CLU, NOTCH2, CPB1, ZBTB18, BCHE, ADIRF, DCLK1, CXCL9, RXRA, AKR1C3, GPX3, PDGFC, APLP2, CCL19, TMEM158, NOVA1, NOTCH2NLA, ADO,
MSMB, TM7SF2, CLGN, RAPSN, KRT19, DDX3Y, AHR, FASN, SKIC2, CNPY3, CST3, SLC20A1, FBXO11, AKR1B1, AKAP7, MYBL1, CPVL, TPSAB1, ABCB6, PHACTR2, ENPP1, ALDH3A2, TBC1D9, APOD, RERE,
PLAAT1, DES, PPP3CA, SSBP2, CP, USP7, S100A4, AGR2, GSTT1, PLCB3, KANK2, ACP3, LTBP2, TNNT1, GSTM3, CFD, PPP1R3C, TSPAN13, CRIP2, BAD, SACS, MLPH, HMGN3, REEP1, BTBD3,
LGR4, PTP4A2, MATN2, LY6E, ZDHHC6, CHRDL1, KAZN, HSPB8, BEX1, MOK, IL10RA, FBXO5, AKT1, SEPTIN10, MB, APMAP, FOXA1, INSIG1, CFH, NPY1R, DPYSL2, KLK2, RAP1GAP2, SLC14A1, AHNAK,
FOXM1, CCNG2, PDLIM5, NBPF10, PFKM, KCNE4, CCR2, TENT4A, THAP12, CKM, EDRF1, RAI2, CCNL2, NIPSNAP2, CCDC92, PYGL, HS3ST1, CPS1, SOCS5, CTBP2, ITGA7, PDLIM3, PNN, KCNS3, PLA2G2A,
PAK1IP1, MYH2, TNNI2, AKAP8, ADH1B, ANXA10, PTP4A3, GUSB, ANKRD10, NXN, CDC20, CROCCP2, LEPR, SLC24A3, AMD1, NSD2, ADAM9, CERK, MIOS, MYOT, GET1, SLC37A4, PCP4, EIF3B, PRC1,
NADK, IRS1, NISCH, APOB, RPS4Y1, CD36, IDH1, PPL, NPY, INPP5A, MMP2, ECT2, RAB40B, DKFZP586I1420, FST, ATG4B, FUCA1, EMP3, CCNB1, TRHDE, PDGFRL, USP9Y, SLC16A6, RPA1, NEFH,
AKR1C1, TFEC, PAFAH1B1, SCAF4, P4HB, RUFY3, ATMIN, DESI1, MATCAP2, CXCL11, EHBP1L1, TMT1A, PTPN13, IGF1, SLC35E2B, CDK11A, SDF4, ABCC4, TOX3, ACADVL, CCL8, MGAT2, NDP, SMARCA4, ERBB3,
DTYMK, MTCL1, CPE, AVL9, SCGB1D2, CES1, PIKFYVE, PLD3, JCHAIN, HAUS3, CYP2A6, CTSH, CENPX, STK26, ELAC2, CUL4A, EML3, TFPI2, CTSK, GTSE1, ANPEP, MYH1, CD302, LPCAT1, DEGS1,
SELENOP, RTN1, FIS1, DVL1, NPM3, IMPA2, HES1, CUX2, CLEC10A, PRKCZ, NEAT1, MET, SKP2, DBF4, AOX1, TUBGCP3, DHX15, ST18, PKD2, UPK1A, ADCY9, DCK, NLGN4X, MAGED1

Gene list: ABCC3
ATP-binding cassette, sub-family C (CFTR/MRP), member 3. The protein encoded by this gene is a member of the superfamily of ATP-binding cassette (ABC) transporters. ABC proteins transport various molecules across extra- and intra-cellular membranes. ABC genes are divided into seven distinct subfamilies (ABC1, MDR/TAP, MRP, ALD, OABP, GCN20, White). This protein is a member of the MRP subfamily which is involved in multi-drug resistance. The specific function of this protein has not yet been determined; however, this protein may play a role in the transport of biliary and intestinal excretion of organic anions. Alternatively spliced variants which encode different protein isoforms have been described; however, not all variants have been fully characterized. [provided by RefSeq, Jul 2008] (NCBI Entrez Gene Database, 8714)
Link: https://ncbi.nlm.nih.gov/gene/8714
